Organism: Mus musculus
Source: LncRNA2Target, expression changes after lncRNA knockdown or overexpression

Genes that go up (8):
Atp6v0e2, Fam219a, Fgf11, Irf7, Spon1, Sv2a, Tal1, Zmynd10

Genes that go down (5):
Ctdspl2 Dnajc16 Polr3g Sack1d Slain2

Experiment: linc1602 experiment 157
